BRD-K00088062_Tpl2_SW948_6.0_h_40.0_um
Homo sapiens, Harmonizome dataset LINCS L1000 CMAP Signatures of Differentially Expressed Genes for Small Molecules

Set type: small molecule perturbation
Association: gene-small molecule associations by differential expression of gene following small molecule perturbation
Measurement: gene expression by L1000 assay

Increased expression (26):
1060P11.3, AEBP1, CDC50B, COL1A2, DDIT4, DOK5, ENTREP1, FHL1, GAGE3, ID4, IGF2BP3, IGFBP5, IL1R1, KDM5D, LTBP1, MAGEA4, MAOB, NELL2, PBX3, POSTN, SLC14A1, SLC24A3, SORL1, SULF1, TF,
TMSB15A

Decreased expression (29):
- APBB2 (amyloid beta precursor protein binding family B member 2)
- ARL6IP5 (ARF like GTPase 6 interacting protein 5)
- CAPZB (capping actin protein of muscle Z-line subunit beta)
- CARMIL1 (capping protein regulator and myosin 1 linker 1)
- CD320 (CD320 molecule)
- CD59 (CD59 molecule (CD59 blood group))
- CXCL1 (C-X-C motif chemokine ligand 1)
- CXCL12 (C-X-C motif chemokine ligand 12)
- DDX39A (DExD-box helicase 39A)
- FKBP11 (FKBP prolyl isomerase 11)
- GOLM1 (golgi membrane protein 1)
- GRB14 (growth factor receptor bound protein 14)
- IGKC (immunoglobulin kappa constant)
- MAP7 (microtubule associated protein 7)
- MAPK13 (mitogen-activated protein kinase 13)
- MCOLN1 (mucolipin TRP cation channel 1)
- MET (MET proto-oncogene, receptor tyrosine kinase)
- NRIP1 (nuclear receptor interacting protein 1)
- OAT (ornithine aminotransferase)
- PI3 (peptidase inhibitor 3)
- PON2 (paraoxonase 2)
- PPIF (peptidylprolyl isomerase F)
- PRDX2 (peroxiredoxin 2)
- PROM1 (prominin 1)
- RNF167 (ring finger protein 167)
- STK39 (serine/threonine kinase 39)
- TLE1 (TLE family member 1, transcriptional corepressor)
- VGLL4 (vestigial like family member 4)
- XPNPEP1 (X-prolyl aminopeptidase 1)
